Gene set: Rifaximin_COLO 205
Species: Homo sapiens
Database: Harmonizome dataset Tahoe Therapeutics Tahoe 100M Perturbation Atlas
Description: Rifaximin perturbation in COLO 205 cell line (Tahoe Therapeutics)
Set type: drug perturbation
Association: gene-drug perturbation associations by differential expression of gene following drug perturbation
Measurement: gene expression by RNA-seq

Increased expression (100):
- PHF3 (PHD finger protein 3)
- ARHGAP26 (Rho GTPase activating protein 26)
- BTBD9 (BTB domain containing 9)
- GMDS (GDP-mannose 4,6-dehydratase)
- EGLN3 (egl-9 family hypoxia inducible factor 3)
- CHST11 (carbohydrate sulfotransferase 11)
- RBM39 (RNA binding motif protein 39)
- FNDC3B (fibronectin type III domain containing 3B)
- CANX (calnexin)
- SYNE2 (spectrin repeat containing nuclear envelope protein 2)
- FNIP1 (folliculin interacting protein 1)
- NPSR1 (neuropeptide S receptor 1)
- HNRNPA2B1 (heterogeneous nuclear ribonucleoprotein A2/B1)
- DNAJC15 (DnaJ heat shock protein family (Hsp40) member C15)
- EPSTI1 (epithelial stromal interaction 1)
- FAT1 (FAT atypical cadherin 1)
- RABGAP1L (RAB GTPase activating protein 1 like)
- GOLGB1 (golgin B1)
- STK39 (serine/threonine kinase 39)
- MSI2 (musashi RNA binding protein 2)
- AHI1 (Abelson helper integration site 1)
- DSCAM (DS cell adhesion molecule)
- LYZ (lysozyme)
- MX1 (MX dynamin like GTPase 1)
- TRIO (trio Rho guanine nucleotide exchange factor)
- PARP14 (poly(ADP-ribose) polymerase family member 14)
- KIF16B (kinesin family member 16B)
- GBE1 (1,4-alpha-glucan branching enzyme 1)
- GRK3 (G protein-coupled receptor kinase 3)
- GNPDA1 (glucosamine-6-phosphate deaminase 1)
- STS (steroid sulfatase)
- SQSTM1 (sequestosome 1)
- LRBA (LPS responsive beige-like anchor protein)
- APP (amyloid beta precursor protein)
- NAALADL2 (N-acetylated alpha-linked acidic dipeptidase like 2)
- SNTB1 (syntrophin beta 1)
- PRELID2 (PRELI domain containing 2)
- SPATA13 (spermatogenesis associated 13)
- MAML2 (mastermind like transcriptional coactivator 2)
- UTY (ubiquitously transcribed tetratricopeptide repeat containing, Y-linked)
- RERE (arginine-glutamic acid dipeptide repeats)
- PRKCA (protein kinase C alpha)
- KDM6A (lysine demethylase 6A)
- NT5C3A (5'-nucleotidase, cytosolic IIIA)
- MBNL2 (muscleblind like splicing regulator 2)
- NF1 (neurofibromin 1)
- ARHGEF38 (Rho guanine nucleotide exchange factor 38)
- STAT1 (signal transducer and activator of transcription 1)
- ADAM10 (ADAM metallopeptidase domain 10)
- CEMIP2 (cell migration inducing hyaluronidase 2)
- PADI1 (peptidyl arginine deiminase 1)
- PLSCR1 (phospholipid scramblase 1)
- SRSF1 (serine and arginine rich splicing factor 1)
- SREBF2 (sterol regulatory element binding transcription factor 2)
- GRIN2B (glutamate ionotropic receptor NMDA type subunit 2B)
- PTEN (phosphatase and tensin homolog)
- ARFGEF2 (ARF guanine nucleotide exchange factor 2)
- EXT1 (exostosin glycosyltransferase 1)
- TAS2R14 (taste 2 receptor member 14)
- ZBTB20 (zinc finger and BTB domain containing 20)
- LNPEP (leucyl and cystinyl aminopeptidase)
- CYP3A5 (cytochrome P450 family 3 subfamily A member 5)
- HNRNPU (heterogeneous nuclear ribonucleoprotein U)
- SSH2 (slingshot protein phosphatase 2)
- DSCAML1 (DS cell adhesion molecule like 1)
- TMEM39A (transmembrane protein 39A)
- HDAC4 (histone deacetylase 4)
- CCDC146 (coiled-coil domain containing 146)
- RAD51B (RAD51 paralog B)
- SAMD4A (sterile alpha motif domain containing 4A)
- FNDC3A (fibronectin type III domain containing 3A)
- BCLAF1 (BCL2 associated transcription factor 1)
- ERBIN (erbb2 interacting protein)
- ASPH (aspartate beta-hydroxylase)
- MCTP2 (multiple C2 and transmembrane domain containing 2)
- ZNF148 (zinc finger protein 148)
- HCN1 (hyperpolarization activated cyclic nucleotide gated potassium channel 1)
- ZNF638 (zinc finger protein 638)
- ETV6 (ETS variant transcription factor 6)
- GOLGA2 (golgin A2)
- AGAP1 (ArfGAP with GTPase domain, ankyrin repeat and PH domain 1)
- SFPQ (splicing factor proline and glutamine rich)
- ARHGAP32 (Rho GTPase activating protein 32)
- YEATS2 (YEATS domain containing 2)
- EHBP1 (EH domain binding protein 1)
- XRN1 (5'-3' exoribonuclease 1)
- SERINC5 (serine incorporator 5)
- ALPK1 (alpha kinase 1)
- POF1B (POF1B actin binding protein)
- SP3 (Sp3 transcription factor)
- FMN1 (formin 1)
- RARS1 (arginyl-tRNA synthetase 1)
- MYH9 (myosin heavy chain 9)
- PTPRJ (protein tyrosine phosphatase receptor type J)
- CATSPERB (catsper channel auxiliary subunit beta)
- RIGI (RNA sensor RIG-I)
- PARP9 (poly(ADP-ribose) polymerase family member 9)
- ETNK1 (ethanolamine kinase 1)
- CTNNA1 (catenin alpha 1)
- YWHAE (tyrosine 3-monooxygenase/tryptophan 5-monooxygenase activation protein epsilon)

Decreased expression (100):
- B2M (beta-2-microglobulin)
- GAPDH (glyceraldehyde-3-phosphate dehydrogenase)
- TPT1 (tumor protein, translationally-controlled 1)
- LCN2 (lipocalin 2)
- HLA-B (major histocompatibility complex, class I, B)
- FTL (ferritin light chain)
- RPS6 (ribosomal protein S6)
- EGR1 (early growth response 1)
- IFI6 (interferon alpha inducible protein 6)
- TMSB10 (thymosin beta 10)
- MT2A (metallothionein 2A)
- ELF3 (E74 like ETS transcription factor 3)
- RPL35A (ribosomal protein L35a)
- RPLP1 (ribosomal protein lateral stalk subunit P1)
- EIF1 (eukaryotic translation initiation factor 1)
- NDRG1 (N-myc downstream regulated 1)
- HSP90B1 (heat shock protein 90 beta family member 1)
- C6orf132 (chromosome 6 open reading frame 132)
- PABPC1 (poly(A) binding protein cytoplasmic 1)
- RPL23 (ribosomal protein L23)
- RPS19 (ribosomal protein S19)
- PTMA (prothymosin alpha)
- PKM (pyruvate kinase M1/2)
- IFI27 (interferon alpha inducible protein 27)
- S100A10 (S100 calcium binding protein A10)
- GCLC (glutamate-cysteine ligase catalytic subunit)
- RPL19 (ribosomal protein L19)
- RPL34 (ribosomal protein L34)
- LOC102724023 (glutamine amidotransferase class 1 domain containing 3B)
- RPS8 (ribosomal protein S8)
- MYO1E (myosin IE)
- LRCH1 (leucine rich repeats and calponin homology domain containing 1)
- CLDN4 (claudin 4)
- LOC112694756 (uncharaterized LOC112694756)
- PERP (p53 apoptosis effector related to PMP22)
- SPTBN1 (spectrin beta, non-erythrocytic 1)
- CST3 (cystatin C)
- RPL37A (ribosomal protein L37a)
- POTEF (POTE ankyrin domain family member F)
- GPRC5A (G protein-coupled receptor class C group 5 member A)
- TXNIP (thioredoxin interacting protein)
- HLA-C (major histocompatibility complex, class I, C)
- CSTB (cystatin B)
- RPLP2 (ribosomal protein lateral stalk subunit P2)
- RPS3 (ribosomal protein S3)
- RPL31 (ribosomal protein L31)
- RPL28 (ribosomal protein L28)
- TOP2A (DNA topoisomerase II alpha)
- RPS27 (ribosomal protein S27)
- UBE2B (ubiquitin conjugating enzyme E2 B)
- RPS29 (ribosomal protein S29)
- TNFRSF21 (TNF receptor superfamily member 21)
- IFITM3 (interferon induced transmembrane protein 3)
- ACTG1 (actin gamma 1)
- AREG (amphiregulin)
- RPL12 (ribosomal protein L12)
- DSTN (destrin, actin depolymerizing factor)
- RPL36 (ribosomal protein L36)
- RPL11 (ribosomal protein L11)
- LUC7L3 (LUC7 like 3 pre-mRNA splicing factor)
- UQCRB (ubiquinol-cytochrome c reductase binding protein)
- MT1X (metallothionein 1X)
- RPS23 (ribosomal protein S23)
- RPL37 (ribosomal protein L37)
- LMO7 (LIM domain 7)
- WSB1 (WD repeat and SOCS box containing 1)
- TPI1 (triosephosphate isomerase 1)
- ATF4 (activating transcription factor 4)
- RUNX1 (RUNX family transcription factor 1)
- RPL7A (ribosomal protein L7a)
- RPL18 (ribosomal protein L18)
- SLC38A1 (solute carrier family 38 member 1)
- RPL30 (ribosomal protein L30)
- PRRC2C (proline rich coiled-coil 2C)
- ENO1 (enolase 1)
- GNAS (GNAS complex locus)
- RPS13 (ribosomal protein S13)
- RHOBTB3 (Rho related BTB domain containing 3)
- RPS25 (ribosomal protein S25)
- HLA-A (major histocompatibility complex, class I, A)
- SERF2 (small EDRK-rich factor 2)
- RACK1 (receptor for activated C kinase 1)
- TNFRSF10B (TNF receptor superfamily member 10b)
- RPS24 (ribosomal protein S24)
- ENO2 (enolase 2)
- RPL38 (ribosomal protein L38)
- KLF6 (KLF transcription factor 6)
- RPS16 (ribosomal protein S16)
- ERO1A (endoplasmic reticulum oxidoreductase 1 alpha)
- NAMPT (nicotinamide phosphoribosyltransferase)
- RPS4X (ribosomal protein S4 X-linked)
- AKAP9 (A-kinase anchoring protein 9)
- POMP (proteasome maturation protein)
- RPS28 (ribosomal protein S28)
- UBR2 (ubiquitin protein ligase E3 component n-recognin 2)
- S100A11 (S100 calcium binding protein A11)
- S100P (S100 calcium binding protein P)
- RBM25 (RNA binding motif protein 25)
- RPL35 (ribosomal protein L35)
- VIM (vimentin)
